Set: Map3k8 KO mouse GSE48338 sample 3019
Species: Mus musculus
Database: Enrichr library Gene Perturbations from GEO
Study: GSE48338
Set type: genes differentially expressed after knockdown, knockout, mutation or overexpression of the named gene
Resource: http://www.ncbi.nlm.nih.gov/geo/

Up-regulated or higher (244):
1500011B03Rik, 1700085D22Rik, 1700123O12Rik, 1810009J06Rik, 1810058N15Rik, 2010109K09Rik, 3300002P13Rik, 4921539H07Rik, 4930583I09Rik, 4930588G17Rik, 4930588J15Rik, 4930594M17Rik, 4930595D18Rik, 4933429K18Rik, 4933433H22Rik, 5330409N07Rik, 5730403I07Rik, 5830407E08Rik, 5930433N17Rik, 6330407A03Rik, 6720427H10Rik, 9530036M11Rik, A030003K21Rik, A130040M12Rik, A230091C14Rik,
A930007D18Rik, A930041H05Rik, AA408251, Abca12, Abhd1, Abhd3, Acot1, Actn2, Adam4, Adgb, Adgre4, Adgre5, Adra1b, Agtr1a, AI480624, AI607873, AI839979, Aif1, Aoah, Apol7c, Arl4c, Asic1, Asprv1, Astl, Atp10d,
AW112010, AW557046, B230208B08Rik, B530045E10Rik, BC028789, BC094435, Bco1, C030040A22Rik, C3, C79741, C80258, C86090, Cables1, Calhm6, Card10, Ccl5, Ccr8, Cd28, Cd33, Cd69, Cib1, Clec2e, Cmpk2, Cmtm6, Colec12,
Csf3r, Cxcl9, Cyb5r2, Cyp2c38, D15Wsu126e, D18Ertd169e, D1Ertd564e, D330040H18Rik, D5Ertd798e, D630038D15Rik, D730035F11Rik, Dct, Defa15, Dgat2, Dio2, Dock10, Dppa3, Dse, Dtx3l, Dusp6, E030011O05Rik, E030016H06Rik, Egr1, Elavl4, Enpp4,
Enpp5, Entpd4, Epha8, Erdr1x, Fbxw16, Fcho2, Fgfr1op2, Fgl2, Fkrp, Fzd8, G530011O06Rik, Gabre, Gak, Gbp2, Gbp3, Gbp7, Gbp8, Gcnt1, Gm12669, Gm16867, Gm19816, GM20021, Gm2590, Gm8221, Gm9,
Gm9895, Got1, Gpr34, Grk1, Grk3, Grm4, Gvin1, Gys2, H2-T24, H2-T7, Hnmt, Hpgd, Htr5b, Ifi203, Ifi204, Ifi209, Ifi211, Ifi213, Ifi47, Ifit1bl1, Ifit1bl2, Ifit2, Ifit3, Il20ra, Irf7,
Irgm1, Kcnk7, Klrd1, Krt35, Lim2, LOC100504348, LOC102635290, LOC553096, Ly6e, Ly86, Mcemp1, Mfng, Mfsd6, Mndal, Morc2b, Morn4, Ms4a4c, Ms4a6b, Ms4a6c, Mtmr12, Muc1, Mx1, Myl9, Myoz2, Ncapg2,
Ndrg2, Nwd1, Oas2, Oasl1, Oosp2, Or52e15, Or8b12i, Orm1, Otof, Parp8, Parp9, Pde3b, Phf11d, Pik3ap1, Pira1, Pira2, Pkp1, Pla2g7, Plac8, Pnpla5, Pom121l2, Ppp1r27, Psma8, Pvalb, Rab17,
Rcor2, Rftn1, Rps6ka6, Rsad2, Samt2b, Serpina1c, Serpina3m, Serpinb6e, Gda, Slc33a1, Slc3a1, Slc40a1, Slc9a7, Slfn4, Slfn5os, Snph, Sohlh2, Sorl1, Sox6os, Spata13, Stk17b, Sv2a, Tasl2, Tff1, Tgtp1,
Tlr3, Tmem176a, Tmem176b, Tmem267, Tmem270, Tmem64, Trav6-3, Treml1, Trim21, Tspan32, Tyw2, Ugt1a10, Utp14b, Wfdc2, Xlr3b, Xlr4c, Ywhaz, Zeb2, Zfp30

Down-regulated or lower (356):
1110018N20Rik, 1700060J05Rik, 1700123K08Rik, 2210411A11Rik, 2610008E11Rik, 2810408M09RIK, 2900076A07Rik, 3110035G12Rik, 4732440D04Rik, 4930488B22Rik, 4930515G01Rik, 4930564C03Rik, 4933416E03Rik, 4933430I17Rik, 9130002K18Rik, 9130008F23Rik, 9230114K14Rik, 9430027B09Rik, A130012E19Rik, A630072M18Rik, Aamdc, Ada, Adamts1, Agap3, AI662175,
Ak8, Alg6, Alkbh6, Alkbh7, Amacr, Angptl3, Ankrd37, Ankrd66, Ano8, Apoc2, Arf5, Arhgap10, Arl3, Arpin, Asb4, Aurkb, B3gnt3, Bach2, BC051142, Bdh1, Bex1, Birc5, Bmyc, Bst1, C030013E06Rik,
C1ra, C5ar1, Ca2, Cacna1a, Cadps, Cby2, Ccdc61, Ccna2, Ccnb1, Ccnb2, Ccr1, Cd24a, Cd55, Cd59a, Cd5l, Cdc25c, Cdca8, Cdk1, Cdk20, Cdk5rap1, Cdk6, Cdkn3, Cenpa, Cenph, Cenpq,
Cep192, Cfl2, Chchd6, Chlsn, Ckap2, Cks1b, Cks2, Clasrp, Clec1b, Cmbl, Col18a1, Comtd1, Cpeb1, Cpt1c, Crlf2, Csprs, Ctsk, Ctxn3, Cul7, Cxcl1, Cxcl14, Cxcl2, Cylc1, Cyp2r1, Cyth2,
Dagla, Dcaf4, Dcstamp, Dctd, Depdc1a, Dglucy, Dhx34, Dner, Dusp4, Dusp9, Ear12, Ear3, Efcab7, Egr2, Ehd1, Eid2, Emx2, Eno2, Epb41l3, Epop, Eps8, Esco1, Exosc1, F7, Fabp7,
Fbxo32, Fdx1, Fdxr, Fgf13, Fgfr1, Fkbp9, Flrt3, Fmnl3, Gadd45b, Gadd45g, Galc, Galk1, Galnt12, Galnt9, Gdf3, Gins1, Gipc1, Glrp1, Gltp, Gm11545, Gm3579, Gmpr, Gpc1, Gpr31b, Gpr68,
Gpx7, Gstm2, Gtf2h4, Guca1b, Gvin5, Gzmc, H2ax, H2bc22, H3c15, H3c3, H4c2, Hacd1, Haus5, Haus6, Hilpda, Hmg20b, Hspa1a, Hspa1b, Htr2b, Hyal2, Ica1, Ifi27l2a, Igf2bp2, Igf2bp3, Il17rd,
Il1rn, Impact, Inafm1, Insl6, Ipp, Itgax, Josd2, Junb, Junos, Kcnn4, Khsrp, Kif22, Kit, Klc4, Klf2, Klra15, Krt20, L1cam, Lancl2, Lcmt1, Lcn2, Lgals4, Lipt2, LOC100505067, Lrit2,
Lrrc73, Lsm2, Mamdc2, Map3k8, Marcksl1, Matk, Mbd3, Mdc1, Melk, Met, Mfge8, Mgll, Misp3, Mmp13, Mmp19, Mocs1, Pfn2, Mrps12, Mthfsd, Mybl1, Nap1l2, Nenf, Nfya, Ninl, Nkapl,
Nme4, Nnt, Myc, Npas4, Nptx1, Npy, Ear2, Nt5dc2, Nudt8, Nuf2, Oit3, Olfm1, Omt2a, P2ry1, Pacrg, Padi4, Pcbp4, Pcp4l1, Pdgfa, Pdgfb, Pdpn, Pebp1, Pex39, Phlda1, Phlda3,
Pkdcc, Pkp2, Pla2g12a, Pla2g2e, Pla2g5, Plau, Plaur, Plk1, Plod2, Plpp3, Poli, Pot1b, Pou4f3, Pparg, Ppbp, Ppic, Ppp5c, Prc1, Procr, Pyurf, Rab26os, Rab4a, Rad51ap1, Ramp1, Rasgef1a,
Rasgrp4, Rgcc, Rhoc, Rhov, Riok3, Rnf126, Ropn1l, Rpl39l, Rras, Rras2, Rrm2, Rtl8c, Saa3, Sel1l3, Selenom, Selplg, Sema3c, Sfxn2, Sgms1os1, Shcbp1, SIGLEC5, Slamf8, Slc16a3, Slc22a4, Slc25a31,
Slc45a3, Slc68a1, Smc2os, Spaca9, Speg, Spred3, Spsb4, Ssbp4, Stac2, Stbd1, Stk11ip, Tacc2, Tbc1d2, Tektl1, Tjp3, Tlcd3a, Tle1, Tmcc2, Tmeff1, Tmem120a, Tmem178, Tmem202, Tmem26, Tmem82, Tmsb10,
Tram1l1, Trp53i13, Tsku, Tspan5, Ttc8, Tubb2b, Tubb6, Tusc1, Uaca, Ubald1, Ube2c, Ube2t, Uchl1, Vcam1, Vegfa, Vegfc, Vsig4, Vwf, Wdr83, Wfs1, Wtip, Xrcc5, Xylt2, Ydjc, Zc3h18,
Zfp235, Zfp324, Zfp593, Zfp697, Zfp7, Zfp932
